Organism: Homo sapiens
Source: Harmonizome dataset NIBR DRUG-seq U2OS MoA Box Gene Expression Profiles
Set type: drug perturbation
Association: gene-drug perturbation associations by differential expression of gene following drug perturbation
Measurement: gene expression by RNA-seq

Increased expression (2):
RPS28, RPL37

Gene set: AE-59-ZQ55_0.01uM
Dose=0.01uM, Vofopitant, Tachykinin NK1 Antagonists targeting CYP2D6, TACR1 (Novartis, 6918331)
Link: https://pubchem.ncbi.nlm.nih.gov/compound/6918331
